Organism: Homo sapiens
Source: Enrichr library LINCS L1000 Chem Pert
Set type: genes differentially expressed after treatment with a drug or compound
Resource: https://clue.io/

Up-regulated or higher (63):
- A2M (alpha-2-macroglobulin)
- ABCC3 (ATP binding cassette subfamily C member 3)
- AKR1C1 (aldo-keto reductase family 1 member C1)
- AMDHD2 (amidohydrolase domain containing 2)
- ANXA4 (annexin A4)
- AQP9 (aquaporin 9)
- ATP2B1 (ATPase plasma membrane Ca2+ transporting 1)
- BCAT1 (branched chain amino acid transaminase 1)
- CD9 (CD9 molecule)
- CETN2 (centrin 2)
- CFB (complement factor B)
- CFH (complement factor H)
- CLDN10 (claudin 10)
- COCH (cochlin)
- COL1A2 (collagen type I alpha 2 chain)
- COL3A1 (collagen type III alpha 1 chain)
- COL9A3 (collagen type IX alpha 3 chain)
- CRLF1 (cytokine receptor like factor 1)
- CTSV (cathepsin V)
- CTTN (cortactin)
- CXCL8 (C-X-C motif chemokine ligand 8)
- DOK5 (docking protein 5)
- EIF5A (eukaryotic translation initiation factor 5A)
- EPCAM (epithelial cell adhesion molecule)
- FLOT1 (flotillin 1)
- FOSB (FosB proto-oncogene, AP-1 transcription factor subunit)
- FOXF1 (forkhead box F1)
- G0S2 (G0/G1 switch 2)
- GPM6A (glycoprotein M6A)
- H1-2 (H1.2 linker histone, cluster member)
- HP (haptoglobin)
- IFI6 (interferon alpha inducible protein 6)
- ISYNA1 (inositol-3-phosphate synthase 1)
- ITM2C (integral membrane protein 2C)
- KRT18 (keratin 18)
- L1CAM (L1 cell adhesion molecule)
- LCN2 (lipocalin 2)
- LTBP1 (latent transforming growth factor beta binding protein 1)
- MAB21L2 (mab-21 like 2)
- MAGEA12 (MAGE family member A12)
- MAGEA3 (MAGE family member A3)
- MAGEA6 (MAGE family member A6)
- MAN2B1 (mannosidase alpha class 2B member 1)
- MYOF (myoferlin)
- NLGN4X (neuroligin 4 X-linked)
- NPTX2 (neuronal pentraxin 2)
- OSBPL10 (oxysterol binding protein like 10)
- PAPSS1 (3'-phosphoadenosine 5'-phosphosulfate synthase 1)
- PCSK6 (proprotein convertase subtilisin/kexin type 6)
- PLBD1 (phospholipase B domain containing 1)
- PON2 (paraoxonase 2)
- PRSS21 (serine protease 21)
- QPRT (quinolinate phosphoribosyltransferase)
- RBP1 (retinol binding protein 1)
- ROBO1 (roundabout guidance receptor 1)
- SDC2 (syndecan 2)
- SERPINE2 (serpin family E member 2)
- SLC26A2 (solute carrier family 26 member 2)
- SYNM (synemin)
- TBXA2R (thromboxane A2 receptor)
- TMEM45A (transmembrane protein 45A)
- TNNC1 (troponin C1, slow skeletal and cardiac type)
- VIM (vimentin)

Down-regulated or lower (90):
ADAMTS5, ADO, ADRB2, AUTS2, BAG5, BASP1, BCL10, BRD1, BTG1, CCND2, CCNE2, CCNF, CD44, CDC25A, CDC42EP4, CDCA4, CDK7, CDKN1B, CEBPA, CEBPB, CEBPG, CELF2, CRYBG1, DDIT4, DNAJB1,
EIF5, ETS2, FEM1B, FOXJ3, FOXO3, GATA2, GEMIN4, GLUL, GSPT2, HERPUD1, HMOX1, IER5, ISG20L2, KAT6A, KCTD5, KLF10, KLF4, LRIF1, MAFF, MAT2A, MCL1, MED13, MSL2, MYC, N4BP2L2,
NET1, NFIL3, NFKBIA, NRIP1, NRN1, PIK3R1, PLAGL2, PMAIP1, PPM1D, PROM1, PSMD12, PTGER4, RAE1, RBM15, RHOBTB3, RNF6, RNMT, RUFY2, SACS, SERTAD2, SESN1, SLC19A2, SLC25A46, SLC6A14, SOX4,
TBP, TIMM9, TMPO, TOB2, TSC22D2, TUFT1, USP1, VEGFA, VGLL4, WEE1, ZBTB11, ZCCHC8, ZFP36L2, ZNF217, ZNF302

Gene list: LJP006 LNCAP 3H-AT-7519-3.33
